Organism: Homo sapiens
Source: Enrichr library Old CMAP
Set type: genes differentially expressed after treatment with a drug or compound
Resource: http://www.broadinstitute.org/cmap/

Up-regulated or higher (100):
ABI2, ADAMTS12, ALDOB, APOM, ARTN, BGN, BLTP1, BTN3A2, C8orf44, CACNG1, CASP10, CBLIF, CCDC85B, CCDC88A, CD22, CD33, CDKAL1, CEACAM4, CFAP44, CKLF, COL6A1, COL7A1, COQ7, CTSZ, CYBRD1,
CYP2B6, DNAJA4, DRC4, ELK4, EML3, EPHA1, ERMAP, EXOC7, EZH1, FDPS, FLNA, FYN, GJA8, GRK1, GSTA3, H1-3, HAAO, HLA-DPA1, HTR4, INO80B, INPP5K, ITGB7, KANK1, KCNJ2, KHSRP,
KLF12, KMT5A, L3MBTL1, LDHC, LMF2, LOC100288640, LSM14B, LTC4S, MAGEB2, MANBA, MT1F, MT1HL1, MT1M, NAALAD2, NKX3-2, PAFAH2, PAIP2B, PDE4DIP, PIP5K1A, PPFIA3, PPP3R1, PRICKLE3, RAB11B, RAB33A, RAB5B,
ROR1, RPP25, SAYSD1, SH3BP2, SLC30A1, SLC9A5, SMAD1, SNX13, SSH3, SSX1, STK16, STXBP6, SYNGR3, TAF1, TAOK2, TASL, TGFB1, TOR1AIP1, TRAF3IP2, TUT4, VEZT, VGF, WDR1, ZC3H7B, ZNF225

Down-regulated or lower (100):
LRP3, ALKBH4, OCLN, PRR7, IMPACT, CYP20A1, IL17RA, ZNF529, ZNF552, PRPH, KYAT1, MACROD1, ZNF442, CLDN15, MAD1L1, MECR, GLCE, SLC2A8, SPATA2L, ADPRM, DCAF17, ZNF862, RNPEPL1, ZNF675, GDAP1,
C5, ZNF280D, PIM2, SMAD7, IDI2-AS1, PIGZ, TPRA1, VEGFB, BATF3, GPR176, PLEKHO2, CHMP6, GNAZ, FAM50B, CCDC9, CHRNA5, WDR76, THBS3, FUZ, PCDHGB5, ZNF408, NABP1, TMEM183A, GNA13, GPRASP1,
CDK3, H2AC13, CCS, CIDEC, GRAMD4, PGGT1B, SLC12A6, LOC100286895, IFT54, BGLAP, PLEKHA6, DGCR11, GALT, ONECUT2, ZNF669, DCTN4, FAM53B, LRIG2, TUBG2, TNS2, TIGD6, PCOLCE, BTBD2, CNTNAP3B, SELENBP1,
LOC100288671, RIGI, C1orf159, FBXL4, MRM1, SLC35F6, NT5E, TENM4, CDH3, KBTBD4, ZNF214, PRMT7, ADAM15, BCL9, RNF2, URM1, SLC17A5, MXRA8, FER, PCSK7, PLPPR4, FAAP100, CHKB, KLC2, RTL8A

Set: chlorhexidine-6302
